Organism: Homo sapiens
Source: Harmonizome dataset Carcinogenome Chemical Perturbation Carcinogenicity Signatures
Set type: small molecule perturbation
Association: gene-small molecule perturbation associations by differential expression of gene following small molecule perturbation
Measurement: gene expression by L1000 assay

Increased expression (389):
CEMIP2, HSPA1A, HMOX1, TRIB1, DNAJB1, ID2, PTGS2, EGR1, ALDOC, KIT, DNAJB2, PMAIP1, RNASE7, RGS2, HSPA1B, TBPL1, CXCL2, RELB, ALAS1, NFKBIB, PPP1R15A, TOMM34, HSPA6, CADM1, TXNL4B,
UGDH, CHIC2, SLC35B1, GADD45B, BDH1, IER5, RALA, SQSTM1, ZFP36, BUD31, ATF3, FOSB, EDN1, TP53BP2, HERPUD1, SERPINE1, IGFBP3, CRELD2, CHAC1, BAG3, CBR3, COMP, RAB21, CCL3L3, RBM22,
FHL2, JMJD6, RMC1, GATA2, HSPA8, BZW2, IFRD1, CTNNBL1, SOX4, MAP1LC3B, IRF7, RND1, ID3, FRS2, NFKBIE, GNL2, GABPB1, BAMBI, MMP1, PLA2G15, LIN37, IL1B, CTSL, HBA1, NOSIP,
EGR3, IST1, GCC1, RYBP, LOC128125814, SPAG4, IL6, HSPA2, ADRM1, PSMD2, EZH2, FOS, UBQLN2, H2BC12, CXCL3, RTF2, BMP2, DCUN1D4, ZNF586, NUCB2, AFF4, RLF, UBE2C, CCNL1, NUP93,
MON1B, NUDC, TNFAIP3, CDKN2AIP, LIF, CSRP2, PFKFB3, AXIN1, CCNE2, BTG1, GOLT1B, AP1G1, MMP10, MTHFD2, ZNF473, SLC4A1AP, IER3, GARS1, FIP1L1, CXCL8, NPC1, FICD, DHRS2, ISG20, GMEB2,
WIF1, HSPH1, ST3GAL5, YTHDC1, IL24, TEX10, NFKB1, SDF2L1, TUBB6, CFAP20, EIF2B2, ZNF212, MICAL1, CCN2, DDX27, CEBPG, SF3B4, HBEGF, JUN, PELI1, RRAGC, SLC39A14, COLGALT2, RBM28, KIN,
MSX2, ATG101, PAF1, CDPF1, PPY, TIMP2, RALY, MICB, RBM6, PSMC4, ZC3H7A, INHBA, SART1, DYRK3, CSRNP2, DRAP1, STX5, SPATA2L, DDX49, DERL2, AHSA1, ABL2, FOXJ3, MCOLN1, PDLIM1,
KLF4, TUBB2A, H2BC9, RGS16, BMP6, HSPA5, WFS1, CXCL1, ARID5A, LOC122526780, RELA, RBM42, FOXD1, UCP2, H2BC4, PSMC3IP, ZFPM1, CD83, MRPL18, JUND, RNF25, KDM6B, POLR2C, TEX14, P4HA2,
COL9A2, SAP30BP, SNW1, DHX38, BRD2, IL11, SPHK1, LGMN, COPZ2, CCL4, USB1, ARC, CCL20, CIRSR, KATNA1, RHOB, SDC4, BRMS1L, CDKN2D, CBLL1, ILKAP, SNIP1, BANP, CHST11, RFWD3,
TERF2IP, DNAJB9, HYI, DNAJA1, SH2D2A, CHD1, ZNF668, ZBTB10, MMP3, IER2, ETS1, ARID5B, AEBP1, SMIM40, NUP58, ZNF281, PPME1, PHLPP1, GPKOW, TUFT1, TDG, METTL22, NR4A3, MANF, ZNF10,
PKIG, GNG5, LOC102724023, CRY1, SMIM29, PRKRIP1, PARP12, GADD45A, ZNF222, PSMD9, PLAUR, NR4A1, ARHGEF2, BCAS2, STK10, CAVIN3, DLX2, ATF4, VSIG2, SMURF1, MAFF, TSSC4, FASTKD5, DAPK3, NRBF2,
EHD1, DDX39A, DUSP8, BTG2, RAB8B, RBMX2, OXSR1, GJD3, SERPINB8, LNX1, DUSP5, CCDC59, ZRSR2, C6orf89, LOC127933115, KLHL7, GPR137B, FAM53C, SFMBT1, CLIP3, LSM6, LSG1, TBX2, SPATA2, COCH,
CDK2AP2, LOC102724594, AP4M1, TCP1, GAD1, CD72, H1-2, TGFB1I1, MACO1, RAB30, CDK11A, HIVEP1, CYB5R2, SLC2A3, RAP1B, EGR4, STAU1, PLEKHO1, SLC1A4, FST, VCPIP1, NR4A2, H2AC4, SLC36A1, ING1,
CD24, FOSL1, COL5A3, CSF2, USP11, ALKBH1, CAP1, MEX3C, TSPYL2, TFRC, MAPKAPK2, NUPR1, PTBP2, EIF5, DLGAP4, GPATCH8, SLC35F5, KRT34, ARMCX5-GPRASP2, PKIA, BIN3, BRF2, RPS6KA6, GLRX2, SUPT5H,
HNRNPH3, SH3BP5, FXR1, TUBB2B, YRDC, STIP1, MAP2K3, HCFC2, GSDMB, ARMCX3, SMTN, PTHLH, MMP9, CARS1, MUTYH, SEC24A, RNPS1, CGGBP1, RSRC2, TBX3, H2AC19, TOR1AIP2, PANX1, ZFAND3, ZBTB17,
LYN, EBNA1BP2, ZNF821, CDC25A, GADD45G, FBXW7, WWC2, SCAND1, ZNF410, TIMM22, SLC38A12, TWIST1, RND3, SPINK1

Decreased expression (638):
MSMO1, ANKRD10, CPNE3, UQCR10, PGM1, TSPAN6, SESN1, PSME1, ADI1, TMEM187, BLCAP, B4GAT1, DNM1L, PPA2, DDIT4, MRPS2, IARS2, AP5M1, TSEN2, NISCH, CD58, TIMM9, CISD1, TCEA2, SLC35A5,
SHPK, ALDH3A2, FKTN, AGL, HADH, ELOVL6, RHOT1, SYNE2, COG2, ZMYM3, LOC112694756, INSIG1, BACE2, TARBP1, PPP1R26, NDUFA8, NIPSNAP1, ICE2, TCTA, EXTL2, PRKX, THTPA, METTL8, TMEM43, SYPL1,
HOXA5, DENND2D, NCSTN, TIPRL, PRCP, AUH, SUCLA2, COQ4, TOP2A, ANAPC1, HMGN4, C1GALT1C1, MGST3, ATP6V1A, FCER2, PIP4K2B, NNT, PSRC1, S100A4, TASOR, DCK, MRS2, SLC37A4, PALB2, RESF1,
APPL1, TTC19, NHLRC2, CDK20, RLIG1, RPRD1A, BRD3, TSC22D3, NPDC1, PEX11B, GTF2A2, ALG6, THEM6, HEATR1, PDHB, G3BP1, TMEM168, SPAG7, SPTBN2, ASAH1, NSMAF, TMEM80, SCGB1D1, CDK4, SLC35F2,
GET1, ITGAE, GTPBP8, POLR2M, FBXO34, COQ2, CRYZ, CRTAP, PRR15L, LBR, DFFB, NUDT6, SPPL2A, HMGCR, KRCC1, HSDL2, DHRS1, DNAJC24, ZDHHC6, PROS1, CCNB2, UBAC1, AKAP11, PCCB, FASTKD1,
FPGS, TRIM22, GMPR2, POGLUT1, CAPN2, SLC29A2, PCYOX1L, MKKS, SACM1L, RMI1, HMGCS1, TP53, TMX1, PIGK, SREBF1, LDHD, CSTF3, ANXA7, SUOX, PPIC, CAAP1, DPM3, INPP1, ZMYM1, PLS1,
PMS1, SKP1, BTN3A1, SPTLC1, ABHD14A, FAM20B, UBXN2B, DERA, NDUFA7, BBS1, CKAP2, SLC5A6, BARX2, RABEPK, DECR1, YARS2, EXD2, PANK3, DPYD, DNAJC15, KYAT3, STAU2, PYGL, EPHA1, ACADM,
RABL6, RBL2, CD46, AP1AR, ADH5, KHDC4, RPA3, SEMA4D, MECR, FASTKD3, SPTSSA, DPP8, MBTPS1, NDUFB6, KYAT1, PIGN, SLC25A46, SRP9, MPZL2, TKT, PRPSAP2, OSGEPL1, NIPSNAP2, FASN, FDFT1,
MDH1, SLC38A10, COMMD10, RNF103-CHMP3, ERMP1, ASB13, COX16, UBE3C, APOO, TCFL5, KLHDC2, CASP8, MAT2B, TFAP4, TM2D1, ZXDC, DDR1, RNPEP, MYC, COG4, PMPCA, UNC50, MRPS14, TXNDC9, ATRAID,
BTN3A2, FHIT, HSD17B11, PIGG, GSTK1, DLAT, TRMT11, HACD3, TMEM165, ENTR1, BST2, IQGAP1, LRBA, SKAP2, TCTN1, CD320, MOAP1, SINHCAF, RCBTB1, MYO5C, PRRC2B, BSPRY, SELENOF, TZMP1, SKIC8,
PHKB, TUBGCP4, ARL17B, PARPBP, ABITRAM, MINDY1, LY6E, GFUS, TRAP1, ABCC4, SSBP2, SSNA1, ADGRE5, CDK1, ZNF451, TMEM106B, RNF170, SIGMAR1, DSG2, SGMS1, CD33, STAT6, SLC41A3, PUM2, SORT1,
ATMIN, SCARB1, LGALS3BP, TMEM126B, RSU1, ST20-MTHFS, ASPM, ABHD18, PEX19, SLC27A3, ZNF33B, USP5, DNAAF5, DLGAP5, FCER1A, TMEM186, SCAMP1, UBA3, IRX4, PFAS, POLG2, HSD17B12, DNAJA3, UROS, SLC30A9,
MGST2, PRMT3, TM9SF1, FAM216A, ENDOG, ITGB2, POLE3, TMCO1, ACYP2, ATP5MC1, CTNNBIP1, TSKU, DOCK1, CDC42EP4, RPAP2, GOLPH3L, HGSNAT, NIT2, SLC22A5, AGPAT1, PRKAR1B, NIF3L1, VPS35L, NMI, NIPAL2,
CCDC51, VAMP7, SH3D19, SPG21, NSDHL, DMAC2L, PTPN9, PARG, TFEC, NAAA, NUP42, SDHB, COXFA4, BACE1, ZBED5, PDHA1, SUCLG2, VWA8, ANKRD17, AKAP10, ARB2A, PISD, TRIM27, PCBD1, MRPL3,
DYNC1I2, GALNT11, OXA1L, SLC35A1, DEAF1, LARS1, TRAPPC13, BPIFA1, HYAL2, SH3YL1, ABHD10, UNC45A, QTRT2, HOXB3, DET1, NAT10, TIA1, HDHD3, TRMT61B, CCNG1, BBS10, PIKFYVE, DNM1, TRAK2, TFB1M,
VBP1, PEX3, TMEM267, PRKAG2, SDHD, PRDX3, TIMM8B, VPS45, NUP43, CD47, SKIC3, CYP2A13, CHL1, RIDA, KIF14, AIFM1, FAN1, C2CD5, BCS1L, ERGIC2, SDHAF3, COASY, PCYOX1, PCMT1, ZNF274,
HLA-DRB4, NACC2, MTREX, LOC124905557, ADSS2, ZNF623, MAPKAP1, SLC25A24, RBM47, SLC25A10, UNC13B, PTAFR, ANKRA2, PRKCD, MRTFB, SYBU, PEX11A, ABLIM1, TPGS2, SMYD2, DNPH1, RPL10A, RALGDS, LY75-CD302, PUS7L,
ISCA1, CXCR3, BRCC3, C1QBP, SLC25A36, SPIN2B, DPY19L4, FPGT, ERCC8, TMOD3, CBY1, ZBED8, METTL3, HDHD5, KLHL9, FNTA, ZNF189, PTPN13, ROBO4, ATP6AP2, JAG2, FBXL5, HSPB6, XPO1, AKAP7,
KCTD3, GRHL2, POGK, MPZL1, CDC23, DCPH1, TMEM33, BGLAP, KATNBL1, TRMT2B, KDELR2, LOC128966570, GSTP1, SUPT16H, SLC25A40, USP19, KRT24, SLC25A12, NCAPD3, MAB21L4, MYO9A, PIGO, WDR77, ATG3, CUL4A,
PRPF4, PLA2G12A, SP8, AGK, RPS5, AKT1, FKBP5, MAPK9, FANCF, CETN2, BTBD1, SLC28A1, RSRP1, KIF1B, MRPL12, IARS1, COX11, SCGB1A1, RXRA, SNX4, ITGB3BP, FAT2, CSK, CIDEB, BRD3OS,
BCL11A, TMED10, B4GALT5, WASHC4, GRN, HDAC2, GATD3, TMA16, LRFN4, MPHOSPH9, CNTRL, R3HDM2, RYK, ZNF587B, SMC1A, MYCBP, COG7, EFR3A, CPT2, ATP10D, SLC47A1, FHL5, CRYL1, DOLK, RAB33B,
ZNF318, FBXL2, PCMTD2, LPCAT3, SAMHD1, PLSCR1, GLB1, AP3M2, SLC35E2B, LAMTOR2, ASH1L, FAM120A, ATP5PB, AGPAT3, PLAC8, CBR4, MICU2, CYFIP1, ELP4, SLC25A11, TINF2, PGRMC2, RNASE2, ASF1A, COMMD8,
NUP133, GCSH, DAG1, ARL6IP5, SLC46A3, IMPA2, ZDHHC4, ECHDC1, WASF3, SECISBP2, RBKS, IDH1, DCAF8, ANKRD46, GTF2IRD2B, LDAH, SMARCD2, PPP1CB, PITX1, RAB4A, GCA, INTS7, DCAF10, DCAF6, ZNF514,
ARPC5, PTCD3, PRMT2, OXSM, SRD5A1, GLOD4, TMEM183A, NSMCE4A, ATRIP, TSPAN14, RNF14, RUSC1, FKBP3, CLEC7A, GATC, POLE2, ACTR3B, RAB20, ZNF248, PRUNE1, MED21, THOC7, GTF3C2, ALDH7A1, ARHGAP15,
ADRA2C, RNF130, STEAP4, PIGF, GSTA4, XPC, LPCAT4, OSMR, TUFM, ZFYVE21, HACL2, ZNF721, LRRC61, JADE2, CCDC25, DEXI, PRKDC, TUBGCP5, SEC23A, CENPI, GRWD1, HS2ST1, VPS26C, ACTR10, ZNF529,
NUDT3, UGP2, ICAM3, ETFB, CPVL, DPH2, TMEM14B, ZDHHC13, PRKCH, RABIF, ALDH9A1, ZFAND1, SREBF2

Gene set: CRCGN016_MCF10A.TP53.M_24H:F13
thiram 99.96 um perturbation at 24 h in MCF10A.TP53.M (Carcinogenome)
